Organism: Homo sapiens
Source: Harmonizome dataset GEO Signatures of Differentially Expressed Genes for Viral Infections
Set type: virus perturbation
Association: gene-virus associations by differential expression of gene following viral infection
Measurement: gene expression by microarray

Increased expression (300):
LOC440300, NOL3, CNPY2, TMC6, NBPF3, ADCY10P1, PARP6, TIMM22, USP34, IP6K2, HERC2P2, UBE3A, MCL1, DMTF1, PDXDC2P-NPIPB14P, LIN37, SRSF6, PRSS22, PSME4, JUNB, MAPK11, GOLGA8A, DVL2, CALCOCO1, MST1,
ATG10, HCN3, TGFA, GDI1, METTL3, DUSP1, ADAM8, ZNF37BP, MYPOP, ZNF133, ZNF561, IER2, PRPSAP1, ATP9B, TFG, DHX35, TUG1, NPR2, BCL2L15, SNRNP48, TMEM198B, AMH, C1S, NBPF9, PUSL1,
JMJD6, UBE2Z, ELMOD3, SEC31B, ZNF550, MAVS, ATG16L2, MLLT6, SNORA70, TSEN54, TOB1, UBE2E1, LOC100288069, PILRB, BMAL1, PRR13, NKTR, ATG4B, ADM, TRIM41, PLGLB1, EXOC3, UIMC1, ECHDC2, LMF1,
PVRIG, PPP1R35, E2F4, LUC7L, RBM6, PAN2, TBC1D3F, ZNF587, TSTD2, ZNF266, CREB3L4, CAPN8, EBLN2, EME2, SDHAP2, LAT, PAQR6, ARHGAP26, POLR2H, MIDEAS, PIAS2, SIRAL1, SNHG12, CCT6A2P, DUSP12,
DDX17, SEC31A, ASAH1, TRIM68, PSME2, OTUD4, KSR1, ZBTB25, RBM5, PDK2, OXSR1, DMPK, ZNF251, SRSF5, PCP2, JMJD7-PLA2G4B, NEAT1, MYO15A, ANKRD23, NBPF11, CATSPER2, SLC25A35, UCK2, TNFRSF14, AHSA2P,
KIF13A, LEMD2, CCNL2, NECAP2, TIGD7, PJVK, KLHDC2, SLC26A11, MITD1, PAM, PICALM, ACAP3, TRMT44, SERPINB4, MTA1, NOTCH2NLA, CNGB1, GOLGA6L9, PFN1, AHI1, ADAM17, GOLGA6A, ZNF213, AKAP11, DNAJB12,
NBPF14, ETV6, TGIF1, IGLL1, HERC2P4, GOLGA8T, PGLYRP4, CDPF1, NRBP2, PIK3R4, BIK, ZNF611, LRRC37B, RABGEF1, SFSWAP, SNRNP70, NXF1, CLEC2D, GOLGA1, PILRA, OTUD3, CHTF8, MTRR, ZNF189, SIRAL2,
ITIH4, FBXO44, LOC220729, ZNF404, ZNF398, HES1, MSANTD2, RIOX1, PIP4K2B, DECR2, GPATCH2L, HEMK1, SERPINB3, MED24, GLMP, TTC17, TEAD3, VMP1, SP110, DNAAF9, C12orf43, CEP95, ENGASE, CPT1B, AKAP8,
SMOC1, GGT8P, MARCKSL1, LIMS3, MAPK15, NTF4, VPS9D1, MAP3K12, TAS2R43, HIVEP2, DHX58, LOC645166, GLB1, SRCIN1, ASPG, ZNF224, BNIP2, HLA-G, LOC399491, CXCL17, MTARC2, SH3GLB2, URM1, SAPCD1, PATZ1,
SMOX, RSKR, MAMDC4, CENATAC, ZNF345, PANK1, PABPC1L, GSTT2, ACADVL, NIBAN2, FLJ32255, POGK, LOC100507487, CLK3, ORAI1, UBAP2, ALG2, OBSCN, SON, MAFF, EXOC7, LINC02907, KIFC2, INSR, KLF11,
SMARCAD1, OFD1, DDX60L, ADRB2, RBM39, RNASEK, PGP, GGT7, ZHX2, LYG1, ZNF790, SMAD1, INO80E, PRKRIP1, FAM86JP, NEIL1, ULK3, FUT6, UTP25, FAN1, ZNF276, SLC25A27, STRADA, VEGFA, PGGHG,
ARMCX6, PANK4, LOC155060, SHFL, GCNA, IER5L, PDZK1IP1, BSDC1, KLF4, ERN2, PLIN5, CHD7, PARP11, TMEM8B, ZNF274, GABRE, MIR29B2CHG, AKIRIN1, ZNF329, CROCCP2, CCDC14, APBB3, SPTAN1, CSTB, FAM215B

Decreased expression (300):
ATPSCKMT, ZNF573, TRNT1, TMED10P1, CCNQ, LOC100507460, SGMS1, NKAP, ARIH1, UBE2L3, LINC00239, SCAMP1, POLD3, RBM28, HINT1, EXOC5, SGK3, DPH3P1, MAT2B, MGAT2, ATG12, PAFAH1B2, NAP1L5, NDUFS5, CCDC90B,
MTX2, OIP5-AS1, CACUL1, PHAX, RYBP, ZCCHC17, CHCHD3, KATNBL1, GNPDA2, INO80C, DYM, MRPL39, ACOT13, SERF1B, ING2, PIM2, SNW1, TNPO1, TCP1, ATAD1, MYCNOS, SEC61B, SNX7, ILRUN, EMBP1,
NIP7, PSMD14, MSH6, PIK3R1, KLHL12, OSGIN2, ACSM2A, ABHD10, COX17, RAP1GAP, GEMIN8P4, ELOF1, TMEM14A, GTF3C6, RAB8B, BLVRA, BBX, SH3BGR, METTL5, HACD3, MRPL13, DNAJC3-DT, WDR7, SEPTIN2, THAP6,
RAP1A, MOB1A, UQCRQ, PWP1, ZNF101, GSTP1, HLTF, MRPL58, NSUN3, MRPL9, CYP20A1, MAPRE1, ACTR1A, HMGN4, GGACT, CCDC34, TARBP1, RMC1, SLC25A17, PSMC3IP, NDUFC1, BIVM, FBXL17, SDHC, ZNF271P,
GEMIN6, NAA35, FEZ2, SNRNP27, UQCC6, CREB3L2, C11orf58, RLF, METTL18, LOC100129406, NAP1L2, TACC2, DPM1, NSL1, ATP5MK, YWHAQ, CLYBL, BLTP3B, IMMT, TATDN3, UBE2W, STEEP1, ETFRF1, CISD3, GPAM,
TMEM45B, NGLY1, FAHD1, CHURC1, PMPCB, FBXO33, CRLF3, MED10, UACA, HSD3B2, NIN, SMN1, EFR3A, PPP4R3B, EED, GPR180, SNUPN, SEC11A, BBS10, COX16, CREBL2, HYPK, NKIRAS1, ELOC, CCDC50,
CCDC47, PEX12, AFG2B, CISD1, KLHL7, LARP7, ACOX1, TMEM116, SPCS1, LOC648987, NDUFA1, USP48, TXNDC9, LRRC57, BRK1, HDIP1, RBBP8, MRPS23, VTI1B, TSLIG3A, SMAD2, ROCK1P1, LPGAT1, DFFA, ZNF180,
ATP5MG, SORT1, KRR1, FNIP1, CCDC138, RBM27, PEX11A, DNAJC3, TFDP2, ACYP2, TMED8, DUS3L, RPRML, RAN, PAIP2, TXNRD1, ITGB1BP1, FLVCR1-DT, DNAAF2, CNOT9, MKKS, MRPL32, METAP2, ARPC5, MAP3K2,
RBIS, PECR, RB1CC1, YIPF6, HSPD1, LAMTOR5, FAM91A1, FMN1, TFCP2L1, TRIP12, LOC389705, C2CD3, CFHR3, CIAO2A, ERCC6, TRAPPC4, PSMA7, LOC100130938, MRPS5, COX14, LINC00115, MRPL20, SAMD12, NDUFA7, PIK3CA,
RNF32-DT, FAM177A1, RBM12, ROCK1, UQCRFS1, PABIR1, MAPK14, GXYLT1, EMC7, LYRM7, CFAP68, ORC4, NEUROD2, CORO7, HACD2, MTRES1, UQCR11, STRAP, UEVLD, LOC644656, CFH, PCMT1, TATDN1, CBX7, TIMM8B,
HACL1, ANAPC16, ALG5, SYNJ2BP, PSMD8, TMPRSS2, BOD1, TMPRSS6, DUT, MYO5A, THAP10, CBX1, GPN1, LNPK, LDHB, TRIP11, HPF1, PPP1R21, TSPAN31, ATP5PD, DRAM2, MRPL47, UBE2B, GCFC2, GGNBP2,
SMARCA5, UFM1, RTRAF, BTBD8, COPS8, MIB1, PARK7, STK17A, RASSF6, GNG12, TENT4B, INVS, PRDX1, TMX1, COX7A2L, MPC2, ANKRD13C, MRPS9, PTPN4, TMEM50B, MED31, EMB, TXNIP, PPP2R5E, ERCC4

Set: SARS-CoV_48Hour_23935999_GSE47962
Study: GSE47962
Link: http://www.ncbi.nlm.nih.gov/geo/query/acc.cgi?acc=GSE47962
